Set: trichostatin A-2672
Species: Homo sapiens
Database: Harmonizome dataset CMAP Signatures of Differentially Expressed Genes for Small Molecules
Set type: small molecule perturbation
Association: gene-small molecule associations by differential expression of gene following small molecule perturbation
Measurement: gene expression by microarray

Increased expression (100):
BIK, ADGRL2, CYFIP2, PCNX2, NAB1, PLEKHA5, EPAS1, RNASE4, GCH1, PLD3, JPH3, TNFRSF11B, H1-0, SERPINI1, CLGN, EFNB2, STXBP1, ATP1B1, MYH4, PLS1, ARHGAP5, PFN2, RCE1, MPZL1, POU4F1,
RRN3P1, CD209, H2AJ, IFT54, ABHD2, ANG, DNAH17, PKIG, GSDME, HOXA7, CD300C, LRRN3, POGLUT2, PARD6A, DDAH2, F11R, FLOT1, RGS5, EGR2, STX11, GNA11, PRKAR2B, HERC5, MEF2C, TMT1A,
NCAM1, INCENP, DZIP3, LPAR6, DCAF15, RIMS3, DSP, COL14A1, ZSCAN16, EPHB2, SLC9A1, MYBL1, CAMSAP2, HS3ST1, MCTP2, CEP70, KCTD20, KIF5C, OASL, CPNE3, MATCAP2, PHTF2, MARCKS, TUFT1, PCDH9,
CD59, DOCK4, SP110, MTUS1, RGL1, STON1, DNAJC6, CREB3, NUDT18, TRPS1, PLPP3, TM6SF2, TPD52L1, ADAM28, APBB2, SCML1, MAN1A1, GABRA4, TUBB2A, RAB11FIP5, MOB3B, PAPSS2, CDKN1C, RAB6B, FUCA1

Decreased expression (99):
CGA RRS1 ENTPD5 RCC1L EXO5 NFKBIL1 CRELD1 STAB2 BDH1 DDX54 PRKACG SYTL2 ABCC2 ART1 PRDM12 TNFRSF12A DSCAM CEMP1 CNNM1 PPARG KPTN GGTLC1 NAGPA TNFRSF8 CXCL2
IQCC ANKRD7 PLPPR3 DDN JUNB GNG4 CIDEB SARS2 DPH2 CNN1 DEPTOR MLC1 SOCS2 PUS1 FZD4 BCAS3 PBLD C19orf73 LRFN4 NIPAL2 RBFOX1 TFAP4 IL1RAPL2 SLC43A1 KDM8
MAPK12 LILRB4 ENDOG NR1D2 ACTR3B CBL NOL6 ZNF76 PPM1H C22orf46P EPHB6 CROT ZNF473 MYOC TUT1 EMILIN2 NLGN1 RGS19 RNF25 TAGLN APOC4 ORM1 CHRNA9 LOXL3 DCAF13
COL4A2 CDK20 AGPAT4 ASPSCR1 MCM9 EDAR PYGB NXF2 CD34 MAP3K8 SLC12A8 FGF6 METTL1 H2BC9 ADGRE3 MEPCE CAD HPR SEMA3G FBXL2 H2AC14 TMEM177 DBH TRAF2
